# CPC006 HT29 6H-bx-795-10.0

Organism: Homo sapiens
Source: Enrichr library LINCS L1000 Chem Pert
Set type: genes differentially expressed after treatment with a drug or compound
Resource: https://clue.io/

Up-regulated or higher (158):
ABLIM1, ACAA2, ACO1, ACO2, ADARB1, ADH5, AFF1, AGO2, AKR1C3, ALDH18A1, ALOX5AP, ANKRA2, ANXA11, APOE, APOOL, AQP1, ARC, ARHGEF15, ARID5B, ARMC1, ARMC6, ARRB2, ART1, ATG9A, ATP11A,
ATP1A1, ATP5F1D, ATP6V1C1, ATXN10, ATXN2L, AZIN1, B4GALT4, BAZ2A, BCKDK, BCL10, BCL6, BICD2, BMP15, BMP3, C1QA, CAMK1G, CAPG, CARD8, CARMIL1, CBX3, CCDC106, CCKAR, CCR2, CD244, CD44,
CD47, CDC20, CDH15, CDK18, CEBPD, CELF2, CELSR1, CERS4, CIB2, CLDN7, CLDND1, CLEC10A, CLN8, CLOCK, CNOT1, CNPPD1, COIL, COL10A1, CRBN, CREB1, CREB3L1, CXCR5, DCAF11, DCTD, DDX28,
DDX60, DHRS7, DIPK2B, DLEC1, DOCK2, DYRK2, EHD1, EIF3B, EIF4E, EMC7, ENDOU, ENTPD4, EPB41L3, EPRS1, EPS8L1, ESR1, FDFT1, FZD3, G3BP1, GNAL, GPAA1, GTF2H2B, HDC, HEMK1, HEXB,
HKDC1, HMX1, HSPA13, HTR5A, IFNA2, IL15, IL4R, IPO5, ITCH, ITGB3, JPT2, KCND3, KXD1, LAMB4, LDB3, LDLRAD4, LHCGR, LMCD1, LOXL3, LYPLA1, METTL16, MLN, MMP16, MRPL20, MYO1F,
NAXD, NOP14-AS1, NOS3, NPR2, NR2F6, NRF1, NSUN5P1, NUP62, OR2B2, OR7A5, PAX8, PEA15, PGGT1B, PHKB, PMPCA, PNLIPRP2, POLR1C, RAC2, RAD51C, RAP1GAP, RARB, RHPN1-AS1, SGF29, SPIDR, STAC,
STIMATE, STUM, SYK, TG, VAV3, WSB1, XPNPEP2, ZNF148

Down-regulated or lower (50):
ACTL7A ADAM22 ADAM23 ALPL ANAPC13 AP1S2 ARF1 ARHGAP25 ARHGDIB ATXN1 AURKA BDH2 BMP8B BPESC1 BRD4 BTN3A1 CAMSAP2 CASP6 CDC5L CDK1 CLN3 COLEC12 COLQ CREBL2 CST6
CSTA DOCK9 EIF1 ELAVL1 ERLIN2 GABBR2 GABRA2 HAO1 HLA-DOA ICAM3 IL1B LRPAP1 MRPL15 MSH6 MSX1 MUSK NABP2 NUBP2 OXCT1 PRR16 PTPRJ SINHCAF TIAM1 TRIB1 TRIB3
